Organism: Homo sapiens
Source: Enrichr library LINCS L1000 Chem Pert
Set type: genes differentially expressed after treatment with a drug or compound
Resource: https://clue.io/

Up-regulated or higher (100):
- A2M (alpha-2-macroglobulin)
- ADGRF5 (adhesion G protein-coupled receptor F5)
- ADO (2-aminoethanethiol dioxygenase)
- ARC (activity regulated cytoskeleton associated protein)
- ATF3 (activating transcription factor 3)
- ATP6V1D (ATPase H+ transporting V1 subunit D)
- BAG3 (BAG cochaperone 3)
- BAMBI (BMP and activin membrane bound inhibitor)
- BCHE (butyrylcholinesterase)
- BCL6 (BCL6 transcription repressor)
- BTG2 (BTG anti-proliferation factor 2)
- C3 (complement C3)
- CDK5R1 (cyclin dependent kinase 5 regulatory subunit 1)
- CEBPB (CCAAT enhancer binding protein beta)
- CHAC1 (ChaC glutathione specific gamma-glutamylcyclotransferase 1)
- CHI3L1 (chitinase 3 like 1)
- CHORDC1 (cysteine and histidine rich domain containing 1)
- CTH (cystathionine gamma-lyase)
- CXCL1 (C-X-C motif chemokine ligand 1)
- CXCL2 (C-X-C motif chemokine ligand 2)
- CXCL3 (C-X-C motif chemokine ligand 3)
- CXCL8 (C-X-C motif chemokine ligand 8)
- CYP4B1 (cytochrome P450 family 4 subfamily B member 1)
- DDIT4 (DNA damage inducible transcript 4)
- DNAJA1 (DnaJ heat shock protein family (Hsp40) member A1)
- DNAJB1 (DnaJ heat shock protein family (Hsp40) member B1)
- DUSP2 (dual specificity phosphatase 2)
- DUSP6 (dual specificity phosphatase 6)
- EGR1 (early growth response 1)
- EGR2 (early growth response 2)
- EGR3 (early growth response 3)
- ELANE (elastase, neutrophil expressed)
- ENC1 (ectodermal-neural cortex 1)
- FASTKD5 (FASTK mitochondrial RNA regulator 5)
- FBXL14 (F-box and leucine rich repeat protein 14)
- FGL2 (fibrinogen like 2)
- FOLR1 (folate receptor alpha)
- FOSB (FosB proto-oncogene, AP-1 transcription factor subunit)
- GADD45A (growth arrest and DNA damage inducible alpha)
- GADD45B (growth arrest and DNA damage inducible beta)
- GAP43 (growth associated protein 43)
- GATA3 (GATA binding protein 3)
- HBEGF (heparin binding EGF like growth factor)
- HDAC9 (histone deacetylase 9)
- HERPUD1 (homocysteine inducible ER protein with ubiquitin like domain 1)
- HMOX1 (heme oxygenase 1)
- HSPA6 (heat shock protein family A (Hsp70) member 6)
- HSPH1 (heat shock protein family H (Hsp110) member 1)
- IER2 (immediate early response 2)
- IER3 (immediate early response 3)
- IER5 (immediate early response 5)
- IFRD1 (interferon related developmental regulator 1)
- IGHD (immunoglobulin heavy constant delta)
- IGHM (immunoglobulin heavy constant mu)
- IGKV1-5 (immunoglobulin kappa variable 1-5)
- IGKV4-1 (immunoglobulin kappa variable 4-1)
- IGL (immunoglobulin lambda locus)
- IGLJ3 (immunoglobulin lambda joining 3)
- IRF1 (interferon regulatory factor 1)
- JUNB (JunB proto-oncogene, AP-1 transcription factor subunit)
- KLK10 (kallikrein related peptidase 10)
- LAMP3 (lysosome associated membrane protein 3)
- LCN2 (lipocalin 2)
- LCP1 (lymphocyte cytosolic protein 1)
- LMO2 (LIM domain only 2)
- MAFF (MAF bZIP transcription factor F)
- MCL1 (MCL1 apoptosis regulator, BCL2 family member)
- MT1E (metallothionein 1E)
- MYC (MYC proto-oncogene, bHLH transcription factor)
- NFIL3 (nuclear factor, interleukin 3 regulated)
- NFKBIA (NFKB inhibitor alpha)
- NFKBIB (NFKB inhibitor beta)
- NR4A1 (nuclear receptor subfamily 4 group A member 1)
- NR4A2 (nuclear receptor subfamily 4 group A member 2)
- PCDH17 (protocadherin 17)
- PMAIP1 (phorbol-12-myristate-13-acetate-induced protein 1)
- PODXL (podocalyxin like)
- PPP1R15A (protein phosphatase 1 regulatory subunit 15A)
- PROM1 (prominin 1)
- RGS16 (regulator of G protein signaling 16)
- RGS2 (regulator of G protein signaling 2)
- RGS5 (regulator of G protein signaling 5)
- RPL37A (ribosomal protein L37a)
- SCG5 (secretogranin V)
- SERPINF1 (serpin family F member 1)
- SFTPA2 (surfactant protein A2)
- SFTPC (surfactant protein C)
- SLPI (secretory leukocyte peptidase inhibitor)
- SPRY1 (sprouty RTK signaling antagonist 1)
- SPRY2 (sprouty RTK signaling antagonist 2)
- SPRY4 (sprouty RTK signaling antagonist 4)
- STEAP1 (STEAP family member 1)
- TACSTD2 (tumor associated calcium signal transducer 2)
- TNFAIP3 (TNF alpha induced protein 3)
- TRIB1 (tribbles pseudokinase 1)
- TRIM36 (tripartite motif containing 36)
- TXNL4B (thioredoxin like 4B)
- TYROBP (transmembrane immune signaling adaptor TYROBP)
- VEGFA (vascular endothelial growth factor A)
- ZFP36 (ZFP36 zinc finger CCCH-type)

Down-regulated or lower (53):
- ABCA1 (ATP binding cassette subfamily A member 1)
- ADAM10 (ADAM metallopeptidase domain 10)
- ADD3 (adducin 3)
- AKR1B10 (aldo-keto reductase family 1 member B10)
- ALCAM (activated leukocyte cell adhesion molecule)
- ALOX5 (arachidonate 5-lipoxygenase)
- ATP6AP2 (ATPase H+ transporting accessory protein 2)
- CALML5 (calmodulin like 5)
- CD59 (CD59 molecule (CD59 blood group))
- CDKN1A (cyclin dependent kinase inhibitor 1A)
- CHEK2 (checkpoint kinase 2)
- COMP (cartilage oligomeric matrix protein)
- CXCL12 (C-X-C motif chemokine ligand 12)
- CYP1B1 (cytochrome P450 family 1 subfamily B member 1)
- CYTL1 (cytokine like 1)
- DAPK1 (death associated protein kinase 1)
- DPYSL2 (dihydropyrimidinase like 2)
- EAPP (E2F associated phosphoprotein)
- FBLN1 (fibulin 1)
- FBN1 (fibrillin 1)
- FBN2 (fibrillin 2)
- FDFT1 (farnesyl-diphosphate farnesyltransferase 1)
- FHL1 (four and a half LIM domains 1)
- GSTA4 (glutathione S-transferase alpha 4)
- HSD17B4 (hydroxysteroid 17-beta dehydrogenase 4)
- IGFBP4 (insulin like growth factor binding protein 4)
- IGFBP6 (insulin like growth factor binding protein 6)
- JAM3 (junctional adhesion molecule 3)
- LAMC1 (laminin subunit gamma 1)
- LAPTM4B (lysosomal protein transmembrane 4 beta)
- MAGED1 (MAGE family member D1)
- MYLK (myosin light chain kinase)
- NDN (necdin, MAGE family member)
- PBX3 (PBX homeobox 3)
- PDCD4 (programmed cell death 4)
- PDIA4 (protein disulfide isomerase family A member 4)
- PEG10 (paternally expressed 10)
- PGAM1 (phosphoglycerate mutase 1)
- RBM3 (RNA binding motif protein 3)
- RHOA (ras homolog family member A)
- SCARB2 (scavenger receptor class B member 2)
- SEPTIN11 (septin 11)
- SRC (SRC proto-oncogene, non-receptor tyrosine kinase)
- SRP72 (signal recognition particle 72)
- SSBP2 (single stranded DNA binding protein 2)
- TMEM106B (transmembrane protein 106B)
- TMX4 (thioredoxin related transmembrane protein 4)
- TNC (tenascin C)
- TP53 (tumor protein p53)
- TPD52 (tumor protein D52)
- TPD52L1 (TPD52 like 1)
- UCHL1 (ubiquitin C-terminal hydrolase L1)
- VCAN (versican)

Gene list: LJP005 HA1E 24H-nilotinib-10
